# GSE201309 4 V 2 MATRINE HUMAN

Organism: Homo sapiens
Source: Enrichr library RummaGEO DrugPerturbations 2025
Set type: genes differentially expressed after treatment with a drug or compound
Resource: https://rummageo.com/

Up-regulated or higher (610):
AACS, ABHD14B, ABHD17C, ACD, ACO1, ACOX2, ACSL1, ACSS1, ACY3, ADA2, ADAM17, ADAM9, ADAMTS14, ADARB1, ADCK2, ADGRE2, ADGRL1, ADPGK, AFF2, AKT3, ALDH4A1, ANKRD28, ANKRD33B, ANKRD44, ANKS6,
ANTXR2, ANXA2, ANXA4, APBB2, APLP2, APMAP, APOBEC3B, ARHGAP26, ARHGEF10, ARIH2, ASAP1, ASB13, ATAD2, ATP6V1B2, ATP6V1C1, ATP8B4, B4GALT1, B4GALT5, BAZ1B, BCL2L1, BLVRB, BRME1, BST2, BTK, C1orf162,
C1orf198, C1orf21, C1orf226, C8orf82, CALHM2, CAMKK1, CAP1, CAPN2, CAPRIN1, CASP2, CBX7, CCDC188, CCDC28B, CCDC92, CCL5, CCN3, CCNA1, CD300LF, CD37, CD38, CD44, CD68, CDC25A, CDC42SE1, CDHR4,
CDKN2A, CDS2, CDYL, CELF2, CERCAM, CHD3, CHPF, CHSY1, CITED4, CLASP2, CLCN2, CLEC12B, CLEC2A, CLEC5A, CLMN, CLU, CMTM4, CNPY4, COL4A2, COL9A2, COPB1, CPNE5, CPQ, CPVL, CRACDL,
CREB3L2, CRTAP, CRTC3, CRYL1, CST7, CSTB, CTNNA1, CTNNB1, CTNNBIP1, CTSA, CTSH, CTSZ, CYTH3, CYTL1, DAG1, DARS2, DCAF12, DCP1A, DCSTAMP, DDHD2, DENND11, DENND1A, DENND2D, DENND5A, DGKH,
DGKI, DHX15, DHX32, DIPK1A, DIS3L, DLL1, DLX1, DMXL2, DNASE2, DOCK9, DPYD, DPYSL2, DSTYK, DUSP3, DUSP5, DUSP7, DYNC1I2, DYNC2I1, DYSF, E2F6, E2F8, ECE1, ECHDC2, ECM1, EEF1AKMT3,
EEPD1, EFNA3, EFR3A, EIF4G3, ELANE, ENAH, ENG, ENTPD1, EPB41L3, EPHB4, EPOP, ERAP1, ERG, ERGIC1, ERLIN1, ESYT2, ETV5, EXOC2, EXOC4, EXT2, FAH, FAM124A, FAM135B, FAM20C, FCER2,
FCHO1, FEM1B, FERMT1, FGD4, FGR, FLII, FLOT1, FMNL2, FMNL3, FNBP1, FOXN3, FOXP1, FPR2, FTSJ1, FUCA2, FZD9, GALNT10, GALNT14, GALNT6, GAS7, GBE1, GIPC1, GLB1, GLT8D1, GLYAT,
GM2A, GNA12, GNE, GNS, GOLGA4, GOLGA6L9, GOLGA8N, GOLGA8O, GOLM1, GPD1L, GPNMB, GPR132, GPRIN3, GPSM2, GRB10, GTF2H1, H2AC14, HEG1, HES6, HEXB, HGSNAT, HLA-A, HLA-C, HLA-E, HNRNPA0,
HNRNPC, HOMER3, HOXC11, HOXC8, HPSE, HS1BP3, HSPB1, HTRA1, IDH1, IFI30, IFIH1, IL10RA, IL27RA, IL31RA, IL32, IL6R, ILK, IMPA2, IMPDH2, INAVA, INPP4B, IQGAP2, IRAK2, IRF8, ITGA4,
ITGA5, ITGA6, ITGA7, ITGAL, ITGB1, ITPKA, ITSN1, IVD, IVNS1ABP, JAK1, JAK3, JARID2, KANK2, KBTBD11, KCNH8, KCNK6, KIAA0319L, KIAA1958, KIF1C, KIF20A, KIF23, KIF3B, KIF5C, KIFC2, KIRREL2,
KRABD3, LAMC1, LAMP5, LAPTM5, LCP2, LGALS9, LILRA2, LLGL1, LMO1, LMO7, LONP1, LPCAT1, LPXN, LSP1, LUZP1, LY6E, LYN, MACROH2A1, MANEAL, MAP3K10, MAP3K5, MAP4, MAP4K4, MAPK14, MAPKAPK3,
MARCO, MCEMP1, MCM6, MCMBP, MCTP1, MEGF9, MELTF, MERTK, MEX3A, MFHAS1, MGAT5, MGLL, MIMS2, MINAR1, MKRN1, MMP2, MOSPD3, MPZ, MPZL1, MRTFB, MSRB3, MT1G, MTURN, MVB12B, MYB,
MYCBP2, NAPRT, NCAPG2, NCBP3, NCS1, NCSTN, NDRG1, NDUFB9, NEK9, NFIX, NHSL2, NIBAN2, NKG7, NOD1, NPC1, NPC2, NPTN, NSF, NSMAF, NT5C2, NTRK3, NUDT16, NUP205, NXPE3, OAZ2,
OPN3, OR2W3, OXSR1, P2RX5, PABPC1, PABPC4, PACSIN3, PAG1, PALM2AKAP2, PARP3, PATL1, PBX3, PCBD1, PCBP3, PCCA, PCOLCE2, PCYOX1, PDCD6IP, PDE1B, PDE8A, PDE9A, PDK3, PER3, PGAP1, PGM1,
PHACTR3, PIK3AP1, PIK3CG, PIK3R1, PIMREG, PITPNC1, PITRM1, PLAA, PLCG1, PLEK, PLEKHA2, PLEKHA7, PLEKHH3, PLIN2, PLOD3, PLPPR2, PLSCR3, PLXNC1, PM20D1, PNMA6E, PODXL, POFUT1, POGK, POU2F2, POU4F1,
PPFIA3, PPT1, PPT2, PRC1, PRDM2, PRDX2, PRKAG2, PRKAR2A, PRKCB, PRNP, PRRC1, PRRT4, PRSS12, PSEN2, PSMA8, PSMB8, PSMB9, PTAFR, PTDSS1, PTPN9, PTPRA, PTPRC, PTPRN2, PXDN, PXK,
PYGL, QNG1, QSOX1, RAB29, RAB37, RAD54B, RALB, RASSF2, RBFOX2, RBM6, RCAN1, RCAN3, RCSD1, RECK, RENBP, RFLNB, RFT1, RFTN1, RHOU, RIBC2, RIPK3, RIPOR1, RLF, RNASE3, RNASEH1,
RNASEK, RNASET2, RNF130, RNF144A, RORB, RPP25, RRM1, SCAF8, SCAMP5, SCD, SDC4, SEC14L2, SEC24D, SELENON, SEPSECS, SEPTIN3, SERPINB1, SERPINB2, SERPINB6, SERPINE2, SETD2, SETD7, SF3B1, SFXN3, SH3PXD2B,
SH3RF3, SHFL, SHQ1, SHROOM2, SIGLEC7, SIRPA, SIRPB1, SKIC3, SLC1A3, SLC23A1, SLC25A12, SLC25A23, SLC25A30, SLC25A32, SLC25A38, SLC26A6, SLC2A5, SLC35B4, SLC41A1, SLC44A1, SLC5A3, SLC7A8, SLCO3A1, SLCO4C1, SMAD3,
SMARCC1, SNAI3, SNN, SNRK, SNTB1, SNX18, SOAT1, SORBS3, SP3, SPTLC2, SQOR, SRRM3, ST3GAL1, ST6GALNAC3, ST6GALNAC4, STAC, STIMATE, STK39, STT3B, STX3, SULT1A1, SYK, SYNJ2, SYT3, TAF2,
TANC1, TASL, TASOR, TBC1D5, TBXAS1, TGM5, TK2, TLCD3A, TLE3, TLN2, TLNRD1, TLR4, TMED10, TMED3, TMEM107, TMEM121, TMEM132E, TMEM163, TMEM43, TNFAIP2, TNFRSF1B, TOP1MT, TOX4, TP53INP2, TPBG,
TPCN1, TPM4, TPST2, TPX2, TRAK1, TRAM2, TRIM22, TRIM38, TRIM44, TRIM71, TRIP10, TRPM7, TSNARE1, TSPAN14, TSPAN17, TSPAN18, TSPO, TSR1, TWIST2, TYRO3, UAP1L1, UBA3, UBE2L6, UBE3C, UBP1,
UBR5, UNC79, UNCX, USP4, VAMP3, VANGL1, VASP, VCL, VENTX, VGLL4, VIT, WAC, WAS, WASF1, WASHC5, WDFY1, WDR37, WDR48, WDR82, WIPF1, WWC3, XRN2, YWHAG, YWHAQ, ZBTB18,
ZDHHC14, ZDHHC3, ZNF395, ZNF438, ZNF473, ZNF536, ZNF629, ZNF706, ZXDA, ZYG11B

Down-regulated or lower (956):
AARS1, AARSD1, ABCA2, ABCB1, ABCB4, ABI3, ACAD8, ACAD9, ACD, ACIN1, ADAMTS1, ADD2, ADGRG5, ADGRG6, ADNP2, ADSL, AEBP1, AFG3L2, AFMID, AGAP2, AIFM1, ALDH3A2, ALG1, ALG3, ALOX15,
ALS2, ALYREF, AMDHD2, ANAPC15, ANAPC5, ANAPC7, ANKRD18A, ANKRD18B, ANKRD42, ANXA5, APP, ARCN1, ARF5, ARL16, ARL2, ARL6IP4, ARMCX3, ARMCX6, ARPC5L, ARRDC4, ASF1B, ASMTL, ASNS, ATF4, ATF5,
ATF6, ATF7IP2, ATG4B, ATIC, ATMIN, ATOX1, ATP1A3, ATP1B3, ATP5F1A, ATP5F1B, ATP5F1E, ATP5MC1, ATP5MC2, ATP5MG, ATP6V0A1, ATP6V0C, ATPAF1, ATXN10, ATXN7L3B, AUP1, B4GALT6, BABAM1, BANF1, BBLN, BEND4,
BEX2, BID, BLMH, BLOC1S1, BMF, BOLA2-SMG1P6, BRD1, BRMS1L, BTBD3, BTG3, BUD13, BYSL, C11orf68, C17orf113, C19orf25, C5orf63, CA2, CA8, CALR, CANT1, CASP4, CBFA2T3, CBR1, CBX1, CCDC102A,
CCDC137, CCDC34, CCDC50, CCDC85B, CCDC86, CCNB1IP1, CCND2, CCT7, CD3E, CD81, CDC26, CDC42BPA, CDC42SE2, CDC45, CDCA5, CDH24, CDHR1, CDK11A, CDK2AP2, CDKN2C, CDO1, CEBPE, CEL, CENATAC, CENPM,
CENPX, CERK, CFAP68, CFHR1, CHAC1, CHCHD5, CHD7, CHFR, CHI3L1, CHLSN, CHMP1B, CHMP2A, CHMP4B, CHORDC1, CHPT1, CHST12, CHST4, CHTF8, CIAPIN1, CISD1, CLCF1, CLCN4, CLDN12, CLNS1A, CLPTM1L,
CMC2, CMTM3, CMTR1, CNDP2, CNOT9, COA4, COCH, COG4, COL23A1, COPS7B, COPS9, COQ4, CORO1B, COTL1, COX14, COX17, COX5B, COX6A1, COX7A2, COX7C, CRACD, CREB5, CREBZF, CRELD1, CRELD2,
CSNK1G2, CTDP1, CTSC, CTSL, CTSW, CXXC1, CYB5A, CYB5B, CYP1B1, DACH1, DBN1, DCLK2, DCPS, DCXR, DDAH1, DDIT4, DDN, DDTL, DDX19A, DDX19B, DDX24, DDX28, DDX54, DEMA1, DEPDC7,
DERL3, DERPC, DGCR6L, DGKE, DGUOK, DHODH, DHRS7, DMAC1, DNPH1, DNTTIP1, DOLPP1, DPAGT1, DPEP2, DPF2, DPH5, DPP3, DPP7, DRAP1, DTYMK, DUS1L, DYNLL2, DYRK4, E2F7, EDF1, EED,
EEF1A1, EEF1B2, EEF1E1, EEF1G, EEFSEC, EFNB2, EIF1, EIF1AD, EIF2B4, EIF3C, EIF3G, EIF3K, EIF4B, ELAPOR2, ELOB, ELOC, ELOF1, ELOVL2, ELOVL6, ELP2, EMC10, EMC3, EMC9, EME1, ENDOG,
ENPP4, EOMES, EPB41L2, EPB41L4B, EPHX4, ERP29, ESYT1, EXOSC1, EXOSC2, EXOSC6, EZR, F8A2, F8A3, FAHD1, FAM13A, FAM162A, FAT1, FAU, FBN2, FBRSL1, FBXW9, FCSK, FEN1, FEV, FGFR1,
FIBP, FKBP2, FLT4, FOXA1, FSCN1, FTH1, GABRA3, GADD45G, GATA2, GATAD2A, GATB, GATD3, GBA2, GCHFR, GCM2, GCSH, GDAP1, GDF11, GEMIN5, GEMIN7, GHDC, GHITM, GJD3, GLIS3, GLYR1,
GMPR2, GNA15, GNG11, GNPTG, GOLT1A, GPR141, GPS1, GRK2, GSPT2, GTF2B, GTF3C5, GTSF1, GUK1, H2AC4, H2AX, H2AZ1, H2BC4, H4C15, HADH, HARS1, HDAC4, HDLBP, HERPUD1, HIKESHI, HINFP,
HINT1, HINT2, HMBS, HMGN3, HNRNPA1, HNRNPA1L2, HNRNPLL, HOXA7, HOXD13, HPGD, HS3ST3A1, HSH2D, HSPA8, IGF2BP1, IKBKG, IKZF2, ILKAP, IMMT, IMPACT, INO80C, IRAK1BP1, ISOC2, IST1, ITLN1, ITM2A,
ITM2C, JUP, KARS1, KAT5, KCNG2, KITLG, KLF11, KLHL13, KLHL2, LAGE3, LAMTOR1, LAP3, LDHB, LDLRAD4, LGALSL, LIMD2, LIN28B, LIN7A, LMAN2, LMO4, LRFN4, LRIG1, LRIG3, LRP6, LRRC26,
LRRC45, LSG1, LTO1, LUC7L, MACC1, MAEA, MAGEB2, MALSU1, MAN1A1, MAP3K11, MAP4K2, MAPK11, MAPKAP1, MARS1, MARVELD1, MATK, MCAT, MCM5, MCRS1, MDH1, MEA1, MED20, MED27, MED28, MEIS2,
MEST, METAP2, METTL13, METTL17, METTL26, METTL3, MGA, MKRN3, MKS1, MLC1, MMAB, MPZL2, MRM1, MRPL10, MRPL11, MRPL12, MRPL14, MRPL20, MRPL21, MRPL30, MRPL37, MRPL38, MRPL41, MRPL45, MRPL49,
MRPL53, MRPL57, MRPL58, MRPS11, MRPS15, MRPS18C, MRPS21, MRPS24, MRPS34, MRPS7, MSANTD4, MSRB1, MTA3, MTARC2, MTERF4, MTHFD2, MTMR2, MTMR9, MTO1, MTSS2, MUS81, MYC, MYL12A, MYL12B, MZT2A,
NAA10, NADSYN1, NARS2, NAT14, NAT9, NAXD, NAXE, NBPF4, NCALD, NCAPH2, NCOA3, NDUFA1, NDUFA10, NDUFA12, NDUFA13, NDUFA2, NDUFA6, NDUFA9, NDUFAF8, NDUFB10, NDUFB7, NDUFC1, NDUFS4, NDUFS6, NDUFS7,
NDUFS8, NDUFV1, NDUFV2, NEURL1, NGDN, NIP7, NIPA1, NKD2, NLRP2, NME1, NME2, NME3, NME4, NMT1, NOA1, NOAZFP, NOB1, NOC4L, NOSIP, NOTUM, NOVA1, NPIPB3, NPM3, NR2F2, NRIP1,
NSUN2, NT5C, NTS, NUBP2, NUDT12, NUP50, NUTF2, OGFOD2, ORMDL2, OTUB1, OXA1L, OXCT1, P4HTM, PA2G4, PABPC1L, PABPN1, PACS1, PACSIN2, PAK1IP1, PALS2, PAM16, PARL, PARP8, PATZ1, PAX9,
PAXX, PCCB, PCDH8, PCDHB16, PDAP1, PDCD2L, PDF, PDPR, PDXP, PELI1, PES1, PEX16, PEX6, PFKM, PGAM4, PGBD5, PGRMC1, PHACTR1, PHB2, PHGDH, PHPT1, PIAS2, PICK1, PKMYT1, PLAC8,
PLCH1, PLEKHA5, PLEKHG3, PLEKHJ1, PLPPR3, PMPCA, PNKD, PNPLA4, POGLUT2, POLA2, POLDIP3, POLE3, POLE4, POLR1D, POLR2C, POLR2E, POLR2G, POLR2J, POLR2J3, POLR3H, POLR3K, POP5, PPAN-P2RY11, PPME1, PPP1CA,
PPP1R16B, PPP1R27, PPP1R7, PPP2R2D, PPP4R1, PPP6R2, PPY, PRAME, PRDX1, PRKD3, PRMT5, PRMT6, PRPF31, PRPF6, PRPS1L1, PRR13, PRSS57, PSMA5, PSMA7, PSMB10, PSMB3, PSMB5, PSMB7, PSMC3, PSMC5,
PSMD7, PSPC1, PTGES2, PTGFRN, PTH2R, PTK7, PTPMT1, PTPN13, PTPN3, PTPRA, PUS1, PWP1, PYCR1, QDPR, QPCT, QPRT, RAB1B, RABL6, RACK1, RAD51, RAN, RANBP1, RAPGEF6, RAVER2, RBFA,
RBM4, RBX1, RCE1, REEP3, REXO2, REXO4, RFC4, RFC5, RFXANK, RGS1, RHBDD3, RHOB, RHOT2, RIOK1, RNASEH2C, RNF121, RNF181, RNF7, RNPEPL1, RPL10A, RPL12, RPL15, RPL17-C18orf32, RPL18, RPL18A,
RPL19, RPL23, RPL23A, RPL26L1, RPL27, RPL28, RPL31, RPL34, RPL37, RPL37A, RPL38, RPL41, RPL5, RPL7A, RPLP0, RPP30, RPS12, RPS14, RPS15, RPS15A, RPS19, RPS19BP1, RPS2, RPS21, RPS29,
RPS3, RPS5, RPS6KB2, RPS6KL1, RPUSD4, RRP7A, RRS1, RSAD1, RTCB, RUVBL1, RXRA, RXYLT1, S100A9, S1PR4, SAC3D1, SAMHD1, SAMM50, SAP18, SAP30BP, SARS1, SART1, SCAF1, SCLY, SDCBP, SDF2L1,
SDHAF2, SDR39U1, SEC11C, SEC31B, SEMA6D, SENP5, SEPTIN11, SEPTIN6, SEPTIN9, SERF2, SETD6, SF3B2, SF3B3, SFXN4, SGPP1, SH2D4A, SH3D19, SIRT7, SLAIN1, SLC12A7, SLC16A7, SLC25A21, SLC25A25, SLC25A3, SLC25A4,
SLC25A5, SLC27A2, SLC29A2, SLC35B1, SLC35B3, SLC35D1, SLC35F2, SLC35G1, SLC37A4, SLC38A5, SLC46A3, SLC4A3, SLC66A2, SLC7A2, SLITRK4, SLX1A, SMAD1, SMARCB1, SMARCD2, SMCO4, SMIM13, SMIM30, SMTN, SNAP29, SNAPC5,
SNF8, SNRNP25, SNRPF, SNU13, SNX17, SNX19, SNX20, SOWAHD, SOX18, SPEG, SPINT1, SPNS2, SPRED1, SPRY1, SPRY4, SRPRA, SRPRB, SRSF2, SRSF8, SS18, SSNA1, ST3GAL2, ST3GAL4, STK11, STK39,
STOML2, STT3A, STXBP2, SUCLG1, SURF1, SURF2, SURF4, SV2A, SYNGR1, SYNGR2, SYNJ2BP, TAB1, TACR1, TAF1C, TANGO6, TARBP2, TBC1D10C, TBC1D22A, TBCEL, TBCEL-TECTA, TBX1, TCEAL9, TCIRG1, TEDC2, TENT4A,
TENT5C, TERF2, TERF2IP, THAP4, THOC3, THYN1, TIMELESS, TIMM21, TIMM50, TIMM8B, TK1, TLE5, TMBIM6, TMEM101, TMEM14B, TMEM179B, TMEM185A, TMEM208, TMEM258, TNF, TOMM5, TOMM6, TOX4, TP53I13, TPGS2,
TPI1, TRAFD1, TRAP1, TRAPPC4, TRIB1, TRIM6-TRIM34, TRIP13, TRIP6, TRIR, TRMT112, TRMT5, TRMU, TRPT1, TRUB2, TSFM, TSPOAP1, TSPYL1, TTLL12, TUBA1A, TUBB4B, TUSC1, TWIST1, TXN2, TXNL4A, TYMS,
TYW1B, UBA52, UBAC1, UBE2C, UBE2E3, UBE2S, UBE2Z, UBL5, UBTF, UBXN1, UCHL1, UCK1, UCP2, UFD1, UMPS, UNG, UNK, UQCC3, UQCR11, URM1, USP14, USP32, USP36, USP39, USP43,
USPL1, UTP3, UTP4, VAC14, VDAC2, VOPP1, VPS33A, VPS4A, VPS51, VPS72, VTA1, WARS1, WASF3, WDR35, WDR46, WDR59, WDR74, WDR83, WT1, XKR6, XRRA1, YBX3, YDJC, YIF1A, YIPF3,
YKT6, YWHAH, ZBED4, ZBTB10, ZBTB16, ZBTB41, ZC4H2, ZDHHC24, ZFAND2A, ZFP2, ZFP30, ZFP82, ZFPL1, ZIM3, ZNF165, ZNF256, ZNF266, ZNF268, ZNF274, ZNF30, ZNF311, ZNF322, ZNF331, ZNF385A, ZNF404,
ZNF426, ZNF44, ZNF48, ZNF485, ZNF496, ZNF511, ZNF512B, ZNF519, ZNF582, ZNF594, ZNF598, ZNF622, ZNF648, ZNF667, ZNF718, ZNF736, ZNF738, ZNF766, ZNF772, ZNF814, ZNF823, ZNF839, ZNG1A, ZNHIT2, ZNRD2,
ZNRF1, ZPR1, ZSCAN12, ZSCAN23, ZSCAN30, ZWINT

Study: GSE201309
